Gene set: LJP006 MCF10A 3H-CGP-60474-0.04
Species: Homo sapiens
Database: Enrichr library LINCS L1000 Chem Pert
Set type: genes differentially expressed after treatment with a drug or compound
Resource: https://clue.io/

Up-regulated or higher (53):
- PODXL (podocalyxin like)
- COMP (cartilage oligomeric matrix protein)
- S100P (S100 calcium binding protein P)
- MTUS1 (microtubule associated scaffold protein 1)
- NEFL (neurofilament light chain)
- PECAM1 (platelet and endothelial cell adhesion molecule 1)
- TMEM47 (transmembrane protein 47)
- CHGB (chromogranin B)
- COBL (cordon-bleu WH2 repeat protein)
- MICAL1 (microtubule associated monooxygenase, calponin and LIM domain containing 1)
- CEACAM6 (CEA cell adhesion molecule 6)
- LRRC15 (leucine rich repeat containing 15)
- TSPAN13 (tetraspanin 13)
- MDFIC (MyoD family inhibitor domain containing)
- ASPN (asporin)
- RPL26L1 (ribosomal protein L26 like 1)
- PGK1 (phosphoglycerate kinase 1)
- TSPAN7 (tetraspanin 7)
- SLC37A4 (solute carrier family 37 member 4)
- KDELR3 (KDEL endoplasmic reticulum protein retention receptor 3)
- SDC2 (syndecan 2)
- TMEM45A (transmembrane protein 45A)
- BEX1 (brain expressed X-linked 1)
- SEL1L3 (SEL1L family member 3)
- NSF (N-ethylmaleimide sensitive factor, vesicle fusing ATPase)
- COTL1 (coactosin like F-actin binding protein 1)
- LIMA1 (LIM domain and actin binding 1)
- COL10A1 (collagen type X alpha 1 chain)
- MYL12B (myosin light chain 12B)
- HEY1 (hes related family bHLH transcription factor with YRPW motif 1)
- ALOX5AP (arachidonate 5-lipoxygenase activating protein)
- AEBP1 (AE binding protein 1)
- CTTN (cortactin)
- PLBD1 (phospholipase B domain containing 1)
- ANK3 (ankyrin 3)
- ME1 (malic enzyme 1)
- IGFBP3 (insulin like growth factor binding protein 3)
- RETREG1 (reticulophagy regulator 1)
- BABAM2 (BRISC and BRCA1 A complex member 2)
- STMN2 (stathmin 2)
- IFI6 (interferon alpha inducible protein 6)
- FKBP1B (FKBP prolyl isomerase 1B)
- TPGS2 (tubulin polyglutamylase complex subunit 2)
- PLS3 (plastin 3)
- PIR (pirin)
- NPR3 (natriuretic peptide receptor 3)
- RBP1 (retinol binding protein 1)
- NTS (neurotensin)
- RBKS (ribokinase)
- EEF1A2 (eukaryotic translation elongation factor 1 alpha 2)
- VAT1 (vesicle amine transport 1)
- SORD (sorbitol dehydrogenase)
- SERPINE2 (serpin family E member 2)

Down-regulated or lower (143):
MTF2 CHI3L1 PHLDA1 IER3 GADD45A TSC22D2 SLC5A3 KLK5 USP1 RRS1 DDIT4 TFAP2C CYP1B1 SIK1 FBXO34 HOXA5 RNF138 SFRP1 DUSP4 NET1 BARD1 IER5 FOXO3 HNRNPDL PLPP3
TLE1 GDF15 FEM1B TCF7L2 CKS2 KAT6A FBXO5 SUV39H1 FN1 CDKN1C RPP38 DKK1 CCNF ADO ADRB2 INTS6 CEBPD AMIGO2 ARHGEF3 MYBL1 LRIG1 DBF4 DST KRT14 DNAJB1
BAG5 KIN ZBTB16 NFKBIA PMAIP1 MAT2A TGIF1 HNMT PTGER4 ZHX2 ZCCHC2 CDKN1B DUSP6 PPP1R3D CCNJ MCL1 SPOCK1 ARID4B TSC22D1 WEE1 DYRK2 SAV1 SMAD3 TIPARP NFIL3
TBX3 VEGFA MED17 DUSP5 ZNF217 CDKN2AIP HOXA10 RGS2 RYBP N4BP2L2 B4GALT5 LRIF1 KRT7 CXCL11 CLU HSPA6 SRSF7 HES1 RARRES1 PDE4B ATF3 CDK17 FKBP5 CDCA4 PEG10
ADNP MAFF SPRY2 CGRRF1 AREG ENC1 ARL4A ABL1 EIF5 SERTAD3 SLC30A1 PTGDS ZFP36L2 BACH1 DUSP1 GRB7 DCLRE1C JCHAIN SERPINE1 NRBF2 MYC NEDD9 KRT15 CD24 JADE2
TP53BP2 TGFBR3 NRIP1 PDZRN3 SGK1 PDGFA GABRP CDC42EP4 NOTCH2NLA POLR1C IRS2 CEBPB JUN RBM15 TACSTD2 SIRT1 BTG1 ZBED5
